Organism: Homo sapiens
Source: Harmonizome dataset NIBR DRUG-seq U2OS MoA Box Gene Expression Profiles
Set type: drug perturbation
Association: gene-drug perturbation associations by differential expression of gene following drug perturbation
Measurement: gene expression by RNA-seq

Increased expression (62):
IGFBP6, KRT81, RNF187, KRT18, RPL23, TUBA1B, APOBEC3B, FAU, NPPB, UBC, TIMP1, LSM7, UPP1, EFHD2, TUBA1C, NME1, POLR2L, DHRS3, DDTL, RPS16, TIMM10, BOLA2B, KRT80, PFN1, MRPL52,
KRT8, UBA52, HSBP1, RNF181, HMGA1, SRI, PTTG1, NDUFS5, RPL27A, FASTKD4, RPS9, NPC2, NDUFA11, C19orf33, NDUFS7, RPS29, EIF4EBP1, PSMB3, MFSD2B, NDUFB11, NDUFB9, GSTP1, ATP5MC1, RPL35, UQCR11,
RPS17, CENPX, ELF3, ATP5MF, PHGDH, COX6A1, RPLP2, CDC20, C5orf46, NDUFB8, PSMB1, STOML2

Decreased expression (21):
- THY1 (Thy-1 cell surface antigen)
- ESYT1 (extended synaptotagmin 1)
- PALLD (palladin, cytoskeletal associated protein)
- MBOAT7 (membrane bound acylglycerophosphatidylinositol O-acyltransferase MBOAT7)
- CAV1 (caveolin 1)
- MAP3K7CL (MAP3K7 C-terminal like)
- SF3A1 (splicing factor 3a subunit 1)
- COL12A1 (collagen type XII alpha 1 chain)
- NEFL (neurofilament light chain)
- EHD1 (EH domain containing 1)
- ATP6V0C (ATPase H+ transporting V0 subunit c)
- TMSB4X (thymosin beta 4 X-linked)
- PTGR1 (prostaglandin reductase 1)
- SERPINH1 (serpin family H member 1)
- EXT2 (exostosin glycosyltransferase 2)
- ZNF134 (zinc finger protein 134)
- COL1A1 (collagen type I alpha 1 chain)
- RIN1 (Ras and Rab interactor 1)
- GSTA4 (glutathione S-transferase alpha 4)
- CLPTM1L (CLPTM1 like)
- REXO2 (RNA exonuclease 2)

Gene list: CB-13-ZM26_0.1uM
Dose=0.1uM, Arotinoid acid, Retinoid RAR Agonists targeting RARA (Novartis, 5289501)
Link: https://pubchem.ncbi.nlm.nih.gov/compound/5289501
